Gene list: METAP1
Organism: Homo sapiens
Source: Harmonizome dataset CM4AI KOLF21J CRISPRi Gene Perturbation Atlas
Set type: gene perturbation
Association: gene-gene perturbation associations by differential expression of gene A following perturbation of gene B
Measurement: gene expression by RNA-seq
methionyl aminopeptidase 1.  (NCBI Entrez Gene Database, 23173)

Increased expression (224):
RAD9B, ZNF648, LIME1, TTLL2, SCN7A, SPDYE2B, SNTN, SLC11A1, CDKL4, EDAR, B3GALT2, GSG1, RFPL2, IL40, OR2AT4, RIBC1, GAS2L2, FLACC1, MAMDC4, LOC122526780, GPR149, RBPJL, RHOJ, GPR21, GPR20,
SPOCD1, EGFL6, BTN1A1, SPINK1, OR2B6, SPINK6, MSC, CD300A, CX3CL1, PGAM4, PRODH2, UPB1, C6orf58, CD69, CENPN, EPHB3, HIC1, CPLX1, MYO16, IL2RB, MMP20, LRRC66, NUDT18, FOXA2, SPNS2,
TMEM71, C9orf152, GNAT3, CYP4F12, PECAM1, CEP19, ACRBP, ROBO4, SPMAP1, PROZ, TMEM190, RAB36, XKRX, ZNF441, VSIG1, HTR3E, GATA1, PDF, ASB11, HAO2, SPMIP10, CFAP97D2, GREP1, SMIM31, TAFA3,
DIPK2B, GMCL2, IRAG2, ASIC4, OR10AG1, SPDYE6, MEP1B, HNF4A, LOX, CFHR3, PLEKHG7, CSRP3, SLC5A2, LOC390937, LIPJ, PCDHB14, FAM131C, IL7R, TARM1, CNTFR, PRR18, NR1I2, GOLGA6L4, C3orf80, CHRNG,
LYL1, AQP8, HK3, EFCAB9, MOS, OCM, FAIM2, APOH, CMTM5, CNBD2, DNAH12, SPHKAP, B4GALNT1, PCDHGB2, AGR2, RAB27B, KRT222, NOX3, SERPINA5, CD28, ENTPD2, ADAP1, MAB21L1, GRIN3A, NIPAL4,
SPINK9, C11orf16, MYADML2, P2RX6, CALHM1, UGT2B11, C2orf66, NTSR2, DBX2, C9orf50, SLC36A2, PPP1R3A, LMAN1L, PGM5, CDCP2, SAMD7, ASCL5, OTX1, IRX4, PITX3, FCGR3B, OR52N2, RBP4, TPH1, SOST,
EN1, CYP17A1, A1CF, CDC14C, CARD6, TTC22, HHIPL2, DRC7, GJC2, COL22A1, SOSTDC1, IDI2, AQP1, LCP2, MOG, CD80, FYB2, BTN3A3, TMEM187, CLDN15, RORA, NEIL2, ATP12A, ROBO2, UHRF2,
GPN1, ARL1, AGTRAP, HAP1, RPUSD1, UNC50, KLK14, NOM1, VTCN1, TMEM86B, SIGLEC15, NPIPA6, PPP2R1A, ATP5MK, ZDHHC12, PGAP6, SLC9A8, NHLRC2, B4GALT5, WASHC5, ATP5F1E, PIGW, EXD3, NSUN6, GIN1,
TAF1D, TMEM214, NCLN, LHFPL6, KBTBD6, UTP23, EOLA1, PRSS51, ZNF532, RBMX, BCL2L10, C1orf53, PGBD4, LHX8, OPLAH, LYSMD1, DDX47, GHRHR, SERPINF1, RBFA, ST8SIA1, CYP20A1, RNF20, ELP6

Decreased expression (111):
TGFB2, ABCG2, RXFP1, LRRC39, KCTD11, SLC16A5, FGFRL1, TRIM58, REC114, FHIP2B, IGLON5, NUDT19, BCLAF3, SS18L1, METAP1, GREB1L, SP100, CACNA2D4, CA9, MYCT1, TMIGD2, WAS, ALLC, PADI4, TMEM215,
LAG3, ALOX15, MMP28, PSD4, FZD9, EDN1, LOC124900192, NHLRC4, HCLS1, C9orf43, RAG1, SMIM38, CNR2, SAP30, SLC17A7, JSRP1, NPNT, APOB, DKKL1, PCDHA5, PCDHGB7, MAP3K6, RPP25, UFL1, HACL2,
STARD13, BDNF, ZDHHC17, KCNB1, ZFYVE19, GHR, GPR171, PPP1R1C, AKAP3, ZSCAN16, GPR34, TOGARAM2, MCF2L2, ILDR1, LEF1, COL6A2, CHST2, ZFPL1, ZDHHC19, RAVER1, YES1, RO60, TMEM185A, CHST3, CHCHD1,
INTS4, NICOL1, ARNT2, LAMTOR3, NECTIN3, HAGH, RDH13, REXO4, HELQ, ZNF681, STMN1, SAXO4, DNAJA4, TM9SF1, ACSL1, IGFBP7, SLC22A31, MYO3B, KLK1, CIART, FANCI, TP53INP1, STXBP3, GBA1, DPH1,
TLCD2, PSD3, PTGES3L, FREM1, CDC42EP1, SLC7A11, DEF6, TFB2M, ATF7IP2, RRBP1, ZSCAN18
